Compound: dexpanthenol
Species: Homo sapiens
Database: DSigDB
Evidence: expression signature from Connectivity Map microarrays

Down in MCF7 cells (2):
PIP5K1A, HIRA
